# BRD-K86953192

Organism: Homo sapiens
Source: Harmonizome dataset LINCS L1000 CMAP Chemical Perturbation Consensus Signatures
Set type: small molecule perturbation
Association: gene-small molecule associations by differential expression of gene following small molecule perturbation
Measurement: gene expression by L1000 assay

Increased expression (299):
OPRPN TNFRSF8 GPR15 GNG13 GHR ZNF573 CTSC TWIST1 ZNF205-AS1 ZFP30 FHOD1 GRPR DPY19L1 SIRT4 LGALS13 PRKAR1A LIMS3 CHRNB4 GRIN2C GDF10 EN2 CA1 ZP2 KRTAP2-4 TXNL4B
TRIM9 KIRREL1 LIMCH1 CETN3 NAP1L1 CAMK4 PRKG1 PAGE1 F2R ZNF343 FRYL ZNF440 BUB3 AGGF1 TRADD ZNF221 ARL15 CSN3 INSL6 GABRA4 THRB MAB21L1 TMEM208 PPCS HFE
KCNA1 VPS72 MFSD11 CST5 FPGT CNIH4 NDUFA2 PDCD6 DNAJC12 MAGOHB TSPAN5 ZEB1 CSAD TNFRSF4 TAS2R8 HAUS7 YTHDC2 HSD3B1 ASPHD1 DUS2 CACNB2 ZFYVE16 HCN4 INPP5B NIPSNAP3B
NPY6RP SGCE GOLM1 TRIM45 GDF11 SCIN OCM2 HEMK2 ROR2 OGDH NPPC TUSC3 MC2R CRHR2 PCLO P4HA1 QTGAL MAPK8IP3 ACTL6A EWSR1 PMVK MBTD1 STC2 EFCC1 MRPL12
KRT35 C1orf21 NXT2 MTUS1 GS1-600G8.3 FAM86C1P KRABD4 PRKCE PPIP5K2 TMEM165 ADAT1 CD34 CABIN1 TPBG ANGEL2 ZNF701 ITPR1 TAS2R13 DYM TSPAN9 ADAMTS6 ARSJ UTP18 STK10 ZNF614
DUSP21 H2BC17 H4C1 OR1G1 PAFAH2 PAX4 CCDC82 CDON NPY2R FMR1 NPTX1 MECP2 NDUFAF7 F2RL2 OPRM1 NAIP SMAD5-AS1 DSC1 PGRMC1 FAABTP PSD3 RHBG AMELX LINC00588 TRAF4
HESX1 NEK1 WLS OR3A1 ORMDL2 TAS2R3 PMM2 AFAP1 MGMT COL1A1 ELAC2 VAV2 MUC7 CYP2U1 SH2B1 DELE1 GNG12 GPATCH4 SLC12A2 CHRNA6 MAGED2 RAN THG1L FRMPD4 F2RL3
GLP2R RO60 COL19A1 FAM76A ADAMTS12 NBEA TMEM50A ADGRE2 NBEAL2 C17orf75 NME6 AVPR2 MRPL41 HSD17B7 CCR4 FBXO4 SLC28A2 OR5I1 GABRA6 CALML5 NCALD LAGE3 HAUS4 RORB ZNF235
ZNF345 PRPS2 PTK7 BPNT1 BET1 NDUFA5 FAM50A DCPH1 DEPDC1B SYNJ2BP MTMR8 KCNJ10 IFNA14 GABRA2 RNF24 ZKSCAN8 PDE2A RPAIN ECI1 DRAM1 DOCK10 P3H4 ETV1 CDK2 COASY
ZFHX4 ADAMTS3 MAP3K12 MAGEA1 CRABP2 RORC TMEM204 PEG10 NOAZFP HNRNPH1 LAMC3 ARMCX3 NUP43 OR12D3 GPLD1 IL1A BTBD18 PKD1 BBS10 CNTN1 UBA2 FBXO38 UBQLN2 OR10J1 RMND1
APEX2 AGFG2 ACD USP29 DNMT3L HTR1A BCKDK ANO1 MMP27 RNH1 VIP SCN8A GNG10 BLZF1 TTC31 CBX8 PHC3 GRM6 INVS DDT GIN1 EGLN3 MATCAP2 GRM3 OXLD1
SORCS3 DSCR4 POLG2 TANC2 ROCK2 VBP1 GRIA3 CBX3 CACNA2D1 EVA1B TRIM2 ZDHHC17 MCTS1 MSTN GTF2H3 MC5R VEZT MRPL9 ERVMER34-1 SRD5A3 FOXD1 DHODH GPR19 UBQLN4

Decreased expression (231):
AARS1, RRP1B, IRF6, TNPO2, ZNF106, NEO1, THADA, TRAPPC9, CPAP, ALDH3A2, IL1RN, LRP8, ST7, ID4, CAMSAP1, PBX2P1, PEX5, STK24, ASB6, BCL2L2, RNF8, SNPH, GPR183, R3HDM1, PLN,
KLHL21, MALT1, CYFIP1, FOXJ2, HDC, RXRA, PBRM1, PRKAR2A, IL7R, NFKBIL1, GYS1, DHX57, MYL10, KDM2A, GM2A, HLA-E, UNC119B, IFI30, CES1, UBE4B, RRAGA, JAG1, CDC25A, CPA3, ARHGAP1,
ZBTB5, FOCAD, MBOAT2, SLC7A1, USP19, FAM171A1, LRRC47, RABGGTA, DHRS1, CDK8, CHD7, GALNT3, MYH11, ZNF710, CNN1, BRPF1, SRPRA, CD38, UBE2Q1, CDK12, MAGED1, MXD1, KRT13, COPS2, TULP4,
VRK3, PAK3, BIK, LIMS2, CLDN10, P4HA2, ZNF16, ZNF574, EIF4G3, VWA5A, AGPAT1, RPAP1, LHFPL6, MAPK14, FOXO1, TALDO1, CRISPLD2, ASH2L, GP1BA, MAPRE1, ADCY8, MYL7, CAPN1, MACROH2A2, NUP133,
LY6G6D, MYLK, RSU1, MCM10, CTRL, STX3, PNOC, KPNA3, SCN2B, DNAJC3, CTIF, SAT1, TUSC2, RUVBL2, QRICH1, CLCN1, NUP155, NRDC, BECN1, MANF, TESMIN, ELAVL3, CTSB, TCEAL4, S100P,
HERC1, ALOX5, ADAM19, VSNL1, GTF2IRD1, CCP110, SIRAL2, ZNF175, TRPM4, ST6GAL1, CST3, DYRK1A, MYCL, HMGB1, CENPO, GNG3, GMEB1, LTBP1, TMPRSS11E, SLC9A6, NPC2, UBOX5, ZDHHC3, WWC2, TM9SF4,
URB2, PHLDB1, ALS2CL, CFL1, SORD, THTPA, FBXO46, TADA3, ABCB6, ZBTB39, GPR107, SETD3, IQCC, GP1BB, FCER1G, HACL2, ATG2A, OSGIN1, ACTL6B, BCL7B, NPTN, FBXO42, AURKC, PRUNE1, TATDN2,
BBS1, COX15, OSBP, RNF38, AFG2B, CAMK2B, BSCL2, CPSF1, RABGAP1, FARP1, EIF4EBP2, ETV7, CSNK2A1, RNF6, CNPY4, BRD3, FBXO34, TCF15, SLC7A8, RBM15B, RPL7A, CSPP1, DAG1, FXYD3, MYH6,
PRKX, PLPPR3, DOLK, ZDHHC7, CD207, BCL2L11, KANK1, CLTCL1, IRF8, ARK2N, DES, TSPYL4, MMP12, CASC3, ACTL7B, TSPAN1, PTCRA, RNF123, MSRB2, USP24, IL4R, BCL11A, KRT6A, TADA2A, SLC6A16,
RTF2, ZNF592, MPP1, STX11, CYTIP, GDF2
